# PDK2 knockdown 96h A549

Organism: Homo sapiens
Source: Enrichr library L1000 Kinase and GPCR Perturbations
Set type: genes differentially expressed after knockdown, knockout, mutation or overexpression of the named gene
Resource: https://clue.io/

Up-regulated or higher (300):
ABCD4, ABHD11, ACKR4, ACSBG1, ACSM1, ADGRF1, ALDOC, ALK, ANKRD26, ANKRD36BP2, ANXA11, APBB3, ARB2A, ARID4B, ASMTL, ATG3, ATP6V0A2, B4GALNT1, BAALC, BAG5, BCKDK, BIN2, BLZF1, C14ORF56, C14orf93,
C16orf95, C1orf105, C8ORF60, CACTIN, CADM3, CAMTA2, CAPN1, CBR3, CCDC121, CCDC170, CCDC57, CCDC88A, CCNJL, CD1E, CDC37, CDO1, CEP162, CEP290, CES3, CFAP46, CFAP70, CFHR5, CHRNB4, CKB, CLUL1,
CNOT2, COL4A4, COQ10B, CRIP1, CRYGB, CTSS, CYBC1, CYSLTR2, CYTH4, DDA1, DDX27, DDX3X, DENND4A, DKFZP434C153, DKFZP547G183, DNAAF1, DNAH3, DNAH7, DNAH9, DNAI1, DNAJB4, DNAJC28, DOCK3, DOCK6, DUX4L8,
E2F8, EFCAB6, ELK4, ELOC, ELOVL5, EMSY, EPOR, ESRRA, EVI5, EXOSC1, FAM135A, FAM182A, FAM204A, FEM1B, FEZF2, FRAT2, G3BP1, GABPB1-IT1, GABRB1, GCNT4, GDPD5, GJB3, GK3, GLE1, GLRA3,
GLTP, GMEB2, GPR22, GPR45, GPSM3, GRAMD1C, GTPBP1, H4C13, HBEGF, HCG4, HEMK1, HIVEP3, HOXC10, HOXD9, HP, HRAS, HYDIN, IFNA21, IFNA5, IFNA7, IFT54, IGH, IKZF5, IL21, IPCEF1,
IRAK3, ITGA9, ITGAX, ITM2C, KCNA4, KCND3, KCNV1, KHDC4, KIAA0408, KIF2A, KIR2DL5A, KLHDC4, KLHL27, KLHL35, KPNA1, KRTAP2-4, KRTAP5-8, KYAT1, LAX1, LIG4, LOC100093698, LOC100272228, LOC100506935, LOC100507164, LRRC36,
LRRC37BP1, LYN, LYRM9, MADCAM1, MAK, MAN2C1, MAP3K20, MAP7D3, MAPK8, MARK4, MED12, MEP1B, MFAP1, MFSD6, MGC2752, MGC2889, MICOS10P1, MIEF1, MINDY2, MMP27, MOGAT2, MOSPD3, MRPL4, MRPS14, MSH3,
MUC13, MX1, N4BP1, NCF2, NDUFA5, NDUFA6, NDUFB7, NEDD4L, NEK1, NEUROD4, NGLY1, NKIRAS2, NME5, NOTCH3, NPAT, NPR2, NPR3, NR2E1, NRIP2, NUBPL, NUDC, OR1E1, OR2B2, PCDHA2, PELP1,
PEX5L, PGLYRP4, PIN1P1, PIP5K1B, PKD2L2, PLCXD1, PLS1, POU3F2, PPIP5K1, PPP4R3B, PREX2, PRO2012, PRPF18, PRX, PSG11, QSER1, QTMAN, RAB2A, RAB36, RAB9BP1, RASSF4, RDX, RIOX2, RPE65, RPP40,
RPUSD2, RSL24D1, RTF1, SAMHD1, SATB1, SCGB1D2, SCUBE3, SLC18A3, SLC1A1, SLC30A4, SLC39A9, SLIT1, SLITRK2, SMARCA4, SNCAIP, SP110, SPAG8, SPAM1, SSX7, ST20, STAM2, STRA13, STRN, STXBP5L, SULT1E1,
SYN2, SYNPO, TAB2, TAF9B, TAS2R10, TAS2R14, TBX6, THPO, THUMPD2, TMCO6, TMEM8B, TMPRSS5, TMSB15A, TNRC6B, TRAF3IP2, TRAF6, TRAP1, TRPA1, TSEN2, TSFM, TTLL5, TUBB7P, TXNRD1, UBE2B, UCHL5,
ULBP1, UTS2, VPS33B, VPS37B, WARS1, WDR41, WWP2, XIAP, ZC3H3, ZFAND5, ZFYVE9, ZNF141, ZNF280B, ZNF287, ZNF3, ZNF355P, ZNF493, ZNF613, ZNF629, ZNF682, ZNF747, ZNF749, ZNF780B, ZNF81, ZSWIM1

Down-regulated or lower (300):
DDC, ARSD, CDKN2A-AS1, PTPN21, ALOX12, DAG1, SCCPDH, ANKS1B, MBD3, EIF2B1, PLN, ALKBH4, EIF4G2, NDOR1, RAB30, ANAPC13, NPAS1, NTN3, PRR16, PRDM5, SMG6, DPF3, LDLR, SHISAL1, TRBC2,
BRF1, PLXNC1, NIT1, RBMXL2, APBB1, CHIC2, DZANK1, MMRN1, SMARCD1, VWA7, TRIM14, ELP1, HOXC8, RAI1, ARHGEF11, OPRL1, SCRT1, FOXB1, PFN1, ZNF384, CACNG5, ANGEL2, SNX5, CERS2, DBNDD1,
IFNA17, P2RY2, RNF146, PLAU, STAU2, EVPL, APEX1, ACTN3, UBA52, B3GAT3, RAB3D, TP53AIP1, CFAP74, CRYGC, HRH1, OR2H1, SCLY, CCR6, DVL2, SAA3P, DBH, ATP5MG, COMMD8, CXCR3, CLDN11,
MOS, AP3M2, DOCK9, VSIG10, CHRND, NKX2-8, ZNF510, CBLB, CDKN2B, STK38, SLC5A5, TPT1, ZNF107, GUCA1B, ABHD14A, RERE, PYY2, LOC730227, PATZ1, CACNG1, RDH8, HLA-DOA, KMT5B, POLDIP3, S100G,
IAPP, CSRP3, HSD17B14, ZNF410, GLRA1, MAPK14, FGF22, ZBTB32, GUCY2D, RRP7A, RPL22, HJURP, COL6A1, RCE1, PDZD7, MRM1, RRM2, GTF2H4, ZWINT, LFNG, GPR161, CHRD, RPLP1, ZC4H2, DUS2,
RPS10, INS, ZBED1, TAF13, LHB, TMEM106C, CCDC9, OSBPL7, PCBD1, SUMO4, FLT3LG, GPN2, DARS2, H3-4, GPATCH3, GPR25, S1PR4, MAGEC3, ATP2C2, PLEKHH3, EMC1, FBXO24, TRPC6, HMGN2, ZNF443,
PDCD6IP, NRP2, HBE1, GREB1, SSTR1, KRI1, DNM1L, CD24, KCNC4, LOC100129648, ABCC2, RPS13, TBXAS1, ENTPD2, APBB2, AGMAT, RECQL4, EPHA1, HAND2, LIMK1, TCN2, KCNC2, YWHAZ, KLK15, DNAJC16,
IL19, PCDHA5, NPAP1, RPL26, RIT1, KRT37, ALOXE3, TCF3, FANCC, GDF15, SVIL, RPS29, LOC440792, MBL1P, FAM163A, P3H3, DPYSL4, SGK2, RPS4X, RFX1, CNNM1, YBX3, SCNN1G, DRC4, SNRPB2,
AMELY, ENDOU, RCN2, EML3, SAMD4A, DDB2, TLR8, CUL4B, SLC35A1, TYMS, KCNA3, TACC1, USP5, HOXA2, IL33, GLRA2, ABCB9, SOCS3, REM1, GJC2, PLSCR1, LHX5, ODF1, FOXRED2, GDNF,
FKRP, NUDT21, PPY2P, UCP3, RPS19, TMEM38B, OGG1, POU6F1, ESRRB, PECR, RPS24, WNT1, CDKL5, CEP164, TMEM121, RPL30, H2BC11, ADAMTS9, TLE6, GML, GRAP, CPNE7, B2M, TONSL, TCL1B,
TMEM160, MVB12B, ZNF778, FGF3, HOXC5, FGF17, TCP10L3, STOML2, RPL7A, RBBP5, TRIM3, JMJD1C, CPA2, FGF8, ADRB2, PEG10, OR10C1, CYP19A1, KCTD2, WNT16, C1QBP, MYH13, POLR2C, RPS20, PIWIL2,
PNMA2, RAI14, H4C6, RBM4B, HTR7P1, CMKLR1, DYRK1B, FRS3, SUMO2, LSM5, MCM6, PTDSS1, CRYBA4, ATXN7L1, THOC6, RXYLT1, ABHD8, SLC50A1, CT55, FAM110D, OLR1, AFF3, TOP3B, TK1, TSPYL2
